# TCF7

Organism: Homo sapiens
Source: Harmonizome dataset LINCS L1000 CMAP CRISPR Knockout Consensus Signatures
Set type: gene perturbation
Association: gene-gene associations by differential expression of gene A following perturbation of gene B
Measurement: gene expression by L1000 assay

transcription factor 7 (T-cell specific, HMG-box). The protein encoded by this gene is a transcriptional activator that plays an important role in lymphocyte differentiation. This gene is expressed predominantly in T-cells. The encoded protein can bind an enhancer element and activate the CD3E gene, and it also may repress the CTNNB1 and TCF7L2 genes through a feedback mechanism. Several transcript variants encoding different isoforms have been found for this gene. [provided by RefSeq, Oct 2011] (NCBI Entrez Gene Database, 6932)

Increased expression (250):
TNFSF10 AKAP12 ANXA1 CHEK2 TFPI2 PTGER4 CA2 IFI27 CRYAB MT1X SFRP1 MT1G PTHLH IFI16 CXCL12 AQP1 UCHL1 ATF3 MT1H MT1F AZGP1 PHLDA1 NT5E ALDH1A1 MT1HL1
BHLHE41 MME FMO1 GBP1 CX3CL1 THBS2 DEFB1 GRB7 NLRP2 MT1E ADD3 SGK1 SLC4A4 KCNJ16 NIBAN1 PFKFB3 ANPEP RNF128 FEZ1 SRPX SYNGR3 SERPINB2 SCPEP1 MX1 BBOX1
SLC6A8 CX3CR1 SIRPA PRAME RND3 HSPA6 ABCA8 FXYD3 ZYX ZFP36L2 PDE4B ACKR3 FRMD4B CFI H2AC6 CDKN1A IGF2BP3 BICC1 KRT14 EMX2 GATM DMD LPAR6 AK4 RARRES1
OPTN HBB F2RL1 TICAM1 NID1 KRT7 CD93 ADAMTS1 CD74 BAG3 IFIT1 KLK10 TAC1 ZEB2 EGR2 IFIT3 FOSL2 TPD52L1 MAL GPR137B NRCAM ADAMTS5 MT2A HTRA1 DAXX
EIF5A BCL3 LXN CSRP1 LAMA4 PELI1 CD86 ZBED2 COG7 VCL PXDN MFAP5 CTNND1 CAMK2N1 STOM RECK PROM1 KCTD12 CAV2 MYOF MGST3 TRIM22 AOC1 SLC17A3 TLE4
DEPTOR HSPH1 C1orf54 CXCL10 CDH3 DPP4 PNMA2 PNMA8A BAMBI EGR3 KLF11 RAB29 PLAUR PITX3 DNAJC6 TPBG PLK2 MEIS2 ETHE1 HSPA2 PDE8B OAT FABP4 COL15A1 DNAJB1
SLC2A5 KRT23 GAS1 PRRG1 FSCN1 PSAP PLEKHB1 AREG SLC15A2 CLIC4 MCL1 ISG20 DNAJB4 PDZK1IP1 H2BC5 PCSK5 DENND3 CLDN10 CALB1 BEX4 TMEM47 PLAU PADI2 VCAM1 NTRK2
WLS PDZD2 ARMCX1 EFEMP1 HOXB7 NOX4 ENPP2 SRGN RSAD2 KRT15 RPS6KA2 CYP27B1 WWTR1 PLBD1 SELE TPK1 VCAN TRIM38 PPP1R15A FRY MAFF ADGRL2 MMD TOX PLAGL1
ALCAM PLSCR4 NDFIP1 RGCC GRAMD2B SAMD9 ENTPD1 AGTR1 SGCE PPP2R3A GABARAPL1 LY96 MN1 TUFT1 SYNPO RCAN2 NEFH BIK SLC16A4 TNFRSF21 FOLR1 OAS2 SPARC DEPP1 GPI
PUF60 MYRF RCAN1 RELB CLDN7 ASAP1 WIPI1 GBP2 TMEM140 GAB2 MVP CSRP2 NEU1 QKI CAST CXCL11 GALC B3GNT2 ADAM10 EDN1 SELENBP1 SNCA H1-2 GMPR SERPINB1

Decreased expression (249):
USP7, ACSL5, ZDHHC6, GAPDH, SDC2, OLFM1, TPSAB1, DEGS1, NVL, ENC1, EXPH5, CCL19, FOXF1, DSP, SLC26A2, S100A2, NUSAP1, SLC16A6, DBF4, SFTPB, EMP2, NUCKS1, MAP7, APOA2, LEF1,
CHN2, PPA2, PDLIM3, NELL2, INPP5A, AGPAT5, REEP1, BRD2, KDM5D, GNAS, MBL2, MTARC1, CEBPA, IGFBP1, UBL3, CCL21, CNPY3, HMGB3, SFTPA2, CYP2B6, DEK, RAPSN, GSTT1, HMGB1, NPM3,
MMP9, TARDBP, KCND3, CUL3, TXNIP, COL2A1, MAP3K5, RDH11, PRKCB, HP, SKP2, ID2, HMGB2, CCL20, KCNN2, BCLAF1, MBD1, ING3, ID1, SLCO4A1, RCHY1, SKIC2, CRLF1, KRT10, KIF5B,
PRPF40A, GNPAT, AKR1C2, SRSF7, ZBTB38, PAXIP1, STK26, FAM53B, CD2, AKR1C1, SERPINF1, GAL, FOXA2, PRKCZ, STAG2, AP5M1, ARL6IP1, NFATC3, SFN, PCP4, HNRNPH3, AKR1B1, NFKBIE, IL7R, CNOT7,
AMDHD2, AGAP1, ESRP2, RWDD1, HNRNPA3, SLC37A4, DDX39A, BPIFA1, PTP4A2, CD8A, KLHL23, VDAC3, CD320, CD99, NSL1, HOPX, PBRM1, EPHB2, CROCCP2, MIOS, ANGEL2, RXRA, SMYD2, EI24, ABCB6,
SFPQ, COPS4, CRY1, SORD, RAP2A, CNNM3, LTB, BMI1, TACC3, CRMP1, H2AZ1, ELN, RPA3, PDPK1, SEPTIN7, SRP9, FUS, IKZF1, CHI3L1, C4BPB, FASN, GSE1, CAMKK2, LIN7C, UFL1,
SIRT3, MPC1, SLC35E2B, HES1, HSD11B1, CD3D, SLC38A1, TRMT5, CLCA1, ENOPH1, MLPH, REPIN1, USP48, TFAM, NELFCD, TENT5C, MMP12, ASF1A, DMBT1, RAB25, HNRNPR, ADAMDEC1, MAZ, C1orf174, SRSF3,
CD6, MXRA8, TRAPPC2L, PLEC, PRRC2A, GSTO1, RAMP1, THAP12, EMP3, SPOCK2, MORF4L1, ARL4A, EML3, ABHD2, BEX3, CHPT1, SIKE1, FBXO28, BZW1, IGFBP5, APOB, SFTPC, SRSF6, TUBB4B, P4HTM,
CDC42SE1, PHACTR2, NUP107, NBPF10, CPVL, HDAC1, SETD6, MEIS1, MATN2, MICAL2, ESR1, ITM2A, SPIN1, DES, LORICRIN, GNA11, PHF10, BRD8, SIM2, TMEM106C, DDHD2, PTCH1, NOTCH2NLA, FCMR, ITPR3,
LRFN4, ANP32B, FAM120A, FOXA1, TRA2B, ETFA, THYN1, BUB3, CD209, IRS1, KMT5B, CTSH, CCDC92, HSPA14, NAA15, PRDX2, HMGN2, CPS1, CKAP2, CHKB, CXADR, GRWD1, HNRNPD, NR1D2

Link: https://ncbi.nlm.nih.gov/gene/6932
